Gene set: LY 364947
Species: Homo sapiens
Database: Enrichr library Proteomics Drug Atlas 2023
Set type: proteins whose abundance changes after treatment with a compound
Resource: https://www.nature.com/articles/s41587-022-01539-0

Up-regulated or higher (145):
- RNF6 (ring finger protein 6)
- PLEKHA7 (pleckstrin homology domain containing A7)
- N4BP3 (NEDD4 binding protein 3)
- SKI (SKI proto-oncogene)
- GSTO2 (glutathione S-transferase omega 2)
- ZBTB39 (zinc finger and BTB domain containing 39)
- PINX1 (PIN2 (TERF1) interacting telomerase inhibitor 1)
- CALU (calumenin)
- RCHY1 (ring finger and CHY zinc finger domain containing 1)
- SFI1 (SFI1 centrin binding protein)
- RPS29 (ribosomal protein S29)
- MYBL1 (MYB proto-oncogene like 1)
- LUC7L2 (LUC7 like 2, pre-mRNA splicing factor)
- GTF3A (general transcription factor IIIA)
- PALB2 (partner and localizer of BRCA2)
- PITPNC1 (phosphatidylinositol transfer protein cytoplasmic 1)
- TRIM9 (tripartite motif containing 9)
- PCGF6 (polycomb group ring finger 6)
- PPIL3 (peptidylprolyl isomerase like 3)
- PSMB9 (proteasome 20S subunit beta 9)
- ARHGDIB (Rho GDP dissociation inhibitor beta)
- KIAA0513 (KIAA0513)
- SKA3 (spindle and kinetochore associated complex subunit 3)
- ANKRD10 (ankyrin repeat domain 10)
- LRRC20 (leucine rich repeat containing 20)
- MARCHF6 (membrane associated ring-CH-type finger 6)
- KLHL15 (kelch like family member 15)
- MAGEA12 (MAGE family member A12)
- AAGAB (alpha and gamma adaptin binding protein)
- MMACHC (metabolism of cobalamin associated C)
- GAREM1 (GRB2 associated regulator of MAPK1 subtype 1)
- PPIL2 (peptidylprolyl isomerase like 2)
- CCDC97 (coiled-coil domain containing 97)
- PIWIL2 (piwi like RNA-mediated gene silencing 2)
- ANKRD2 (ankyrin repeat domain 2)
- MARVELD3 (MARVEL domain containing 3)
- GPRC5B (G protein-coupled receptor class C group 5 member B)
- RUSC2 (RUN and SH3 domain containing 2)
- SPATA13 (spermatogenesis associated 13)
- HINFP (histone H4 transcription factor)
- NDEL1 (nudE neurodevelopment protein 1 like 1)
- EIF3C (eukaryotic translation initiation factor 3 subunit C)
- GTF2A1 (general transcription factor IIA subunit 1)
- TLL2 (tolloid like 2)
- SUSD2 (sushi domain containing 2)
- AASS (aminoadipate-semialdehyde synthase)
- ANKEF1 (ankyrin repeat and EF-hand domain containing 1)
- SC5D (sterol-C5-desaturase)
- CNIH4 (cornichon family member 4)
- NFE2L3 (NFE2 like bZIP transcription factor 3)
- TMEM179B (transmembrane protein 179B)
- GLA (galactosidase alpha)
- ZNF217 (zinc finger protein 217)
- CENPT (centromere protein T)
- PDLIM1 (PDZ and LIM domain 1)
- NOLC1 (nucleolar and coiled-body phosphoprotein 1)
- ZNF608 (zinc finger protein 608)
- NR2F1 (nuclear receptor subfamily 2 group F member 1)
- TTC38 (tetratricopeptide repeat domain 38)
- NECTIN1 (nectin cell adhesion molecule 1)
- LYSMD2 (LysM domain containing 2)
- HBA1 (hemoglobin subunit alpha 1)
- IQGAP2 (IQ motif containing GTPase activating protein 2)
- METTL25 (methyltransferase like 25)
- PKHD1L1 (PKHD1 like 1)
- MYO18B (myosin XVIIIB)
- PRAG1 (PEAK1 related, kinase-activating pseudokinase 1)
- PTPRU (protein tyrosine phosphatase receptor type U)
- EEF1A1 (eukaryotic translation elongation factor 1 alpha 1)
- IGFBP6 (insulin like growth factor binding protein 6)
- PDLIM2 (PDZ and LIM domain 2)
- TP73 (tumor protein p73)
- CAND2 (cullin associated and neddylation dissociated 2 (putative))
- MPHOSPH9 (M-phase phosphoprotein 9)
- YJU2 (YJU2 splicing factor homolog)
- GPN3 (GPN-loop GTPase 3)
- TMOD2 (tropomodulin 2)
- ZMYND19 (zinc finger MYND-type containing 19)
- UBE2E2 (ubiquitin conjugating enzyme E2 E2)
- MSRB2 (methionine sulfoxide reductase B2)
- ANKRD22 (ankyrin repeat domain 22)
- SLC41A1 (solute carrier family 41 member 1)
- ZNF496 (zinc finger protein 496)
- CSNK1D (casein kinase 1 delta)
- RPS12 (ribosomal protein S12)
- SNX13 (sorting nexin 13)
- DCAF10 (DDB1 and CUL4 associated factor 10)
- RNF166 (ring finger protein 166)
- MYO15B (myosin XVB)
- FAM219B (family with sequence similarity 219 member B)
- RABGGTB (Rab geranylgeranyltransferase subunit beta)
- KLK10 (kallikrein related peptidase 10)
- CDC14A (cell division cycle 14A)
- FBXL16 (F-box and leucine rich repeat protein 16)
- ZNF57 (zinc finger protein 57)
- DGAT1 (diacylglycerol O-acyltransferase 1)
- RMDN2 (regulator of microtubule dynamics 2)
- SIPA1L2 (signal induced proliferation associated 1 like 2)
- QTGAL (queuosine-tRNA galactosyltransferase)
- ZCCHC24 (zinc finger CCHC-type containing 24)
- UBTD2 (ubiquitin domain containing 2)
- TMEM87B (transmembrane protein 87B)
- FBXO34 (F-box protein 34)
- CRTC1 (CREB regulated transcription coactivator 1)
- CSNK1E (casein kinase 1 epsilon)
- LEPROTL1 (leptin receptor overlapping transcript like 1)
- MINDY2 (MINDY lysine 48 deubiquitinase 2)
- KCTD20 (potassium channel tetramerization domain containing 20)
- RAB3A (RAB3A, member RAS oncogene family)
- TOX2 (TOX high mobility group box family member 2)
- KCTD12 (potassium channel tetramerization domain containing 12)
- HELQ (helicase, POLQ like)
- SAXO6 (stabilizer of axonemal microtubules 6)
- SPTBN5 (spectrin beta, non-erythrocytic 5)
- VSIR (V-set immunoregulatory receptor)
- PACSIN1 (protein kinase C and casein kinase substrate in neurons 1)
- ZFYVE28 (zinc finger FYVE-type containing 28)
- MTRF1L (mitochondrial translation release factor 1 like)
- DNAH6 (dynein axonemal heavy chain 6)
- ZNF410 (zinc finger protein 410)
- GRAMD4 (GRAM domain containing 4)
- TXNL4B (thioredoxin like 4B)
- PTPN18 (protein tyrosine phosphatase non-receptor type 18)
- FAM199X (family with sequence similarity 199, X-linked)
- ADGRF1 (adhesion G protein-coupled receptor F1)
- TJP1 (tight junction protein 1)
- TIPIN (TIMELESS interacting protein)
- GRTP1 (growth hormone regulated TBC protein 1)
- ANKRD46 (ankyrin repeat domain 46)
- YY1AP1 (YY1 associated protein 1)
- CNBP (CCHC-type zinc finger nucleic acid binding protein)
- TFAP4 (transcription factor AP-4)
- ADPRH (ADP-ribosylarginine hydrolase)
- RCBTB1 (RCC1 and BTB domain containing protein 1)
- SERINC3 (serine incorporator 3)
- RFXAP (regulatory factor X associated protein)
- EWSR1 (EWS RNA binding protein 1)
- TPM4 (tropomyosin 4)
- TCEAL8 (transcription elongation factor A like 8)
- GPRASP2 (G protein-coupled receptor associated sorting protein 2)
- NUDT18 (nudix hydrolase 18)
- CACNA1E (calcium voltage-gated channel subunit alpha1 E)
- ZNF503 (zinc finger protein 503)
- GGACT (gamma-glutamylamine cyclotransferase)
- HOXB4 (homeobox B4)

Down-regulated or lower (150):
- ZNF367 (zinc finger protein 367)
- PSMC1 (proteasome 26S subunit, ATPase 1)
- ERO1B (endoplasmic reticulum oxidoreductase 1 beta)
- ARF4 (ARF GTPase 4)
- SKIL (SKI like proto-oncogene)
- GAB1 (GRB2 associated binding protein 1)
- PFDN6 (prefoldin subunit 6)
- ARHGEF4 (Rho guanine nucleotide exchange factor 4)
- SEMA4F (ssemaphorin 4F)
- RANBP10 (RAN binding protein 10)
- SERINC1 (serine incorporator 1)
- IFITM3 (interferon induced transmembrane protein 3)
- GATD1 (glutamine amidotransferase class 1 domain containing 1)
- MYH7B (myosin heavy chain 7B)
- ALDH1L2 (aldehyde dehydrogenase 1 family member L2)
- TM7SF2 (transmembrane 7 superfamily member 2)
- COPRS (coordinator of PRMT5 and differentiation stimulator)
- CSRNP1 (cysteine and serine rich nuclear protein 1)
- WDFY2 (WD repeat and FYVE domain containing 2)
- SEC61A2 (SEC61 translocon subunit alpha 2)
- TRIM23 (tripartite motif containing 23)
- BORCS5 (BLOC-1 related complex subunit 5)
- PTPRD (protein tyrosine phosphatase receptor type D)
- TMC6 (transmembrane channel like 6)
- PHF1 (PHD finger protein 1)
- SPTB (spectrin beta, erythrocytic)
- DAPK1 (death associated protein kinase 1)
- TOMM20 (translocase of outer mitochondrial membrane 20)
- IER3IP1 (immediate early response 3 interacting protein 1)
- CHMP4C (charged multivesicular body protein 4C)
- COQ10B (coenzyme Q10B)
- RNFT2 (ring finger protein, transmembrane 2)
- FGFR2 (fibroblast growth factor receptor 2)
- NADK (NAD kinase)
- ZNF200 (zinc finger protein 200)
- GALK2 (galactokinase 2)
- FAM120C (family with sequence similarity 120 member C)
- LSM10 (LSM10, U7 small nuclear RNA associated)
- ZNF91 (zinc finger protein 91)
- FBXW8 (F-box and WD repeat domain containing 8)
- SLC35B1 (solute carrier family 35 member B1)
- TMEM101 (transmembrane protein 101)
- SHANK3 (SH3 and multiple ankyrin repeat domains 3)
- SLC38A12 (solute carrier family 38 member 12)
- KSR2 (kinase suppressor of ras 2)
- LRP10 (LDL receptor related protein 10)
- SOCS2 (suppressor of cytokine signaling 2)
- ANXA5 (annexin A5)
- B4GALT1 (beta-1,4-galactosyltransferase 1)
- PLEKHH2 (pleckstrin homology, MyTH4 and FERM domain containing H2)
- ADAMTS7 (ADAM metallopeptidase with thrombospondin type 1 motif 7)
- ZNF652 (zinc finger protein 652)
- FUT1 (fucosyltransferase 1 (H blood group))
- TOMM5 (translocase of outer mitochondrial membrane 5)
- LPCAT3 (lysophosphatidylcholine acyltransferase 3)
- GON7 (GON7 subunit of KEOPS complex)
- MPV17L2 (MPV17 mitochondrial inner membrane protein like 2)
- LAMP1 (lysosome associated membrane protein 1)
- MAN2A1 (mannosidase alpha class 2A member 1)
- TTC3 (tetratricopeptide repeat domain 3)
- TMED2 (transmembrane p24 trafficking protein 2)
- VWA3B (von Willebrand factor A domain containing 3B)
- JOSD1 (Josephin domain containing 1)
- LARP6 (La ribonucleoprotein 6, translational regulator)
- AREG (amphiregulin)
- TRIM39 (tripartite motif containing 39)
- TOMM7 (translocase of outer mitochondrial membrane 7)
- C2CD4C (C2 calcium dependent domain containing 4C)
- ZNF169 (zinc finger protein 169)
- ADI1 (acireductone dioxygenase 1)
- CLASP1 (cytoplasmic linker associated protein 1)
- DOHH (deoxyhypusine hydroxylase)
- S100A6 (S100 calcium binding protein A6)
- ERCC6L2 (ERCC excision repair 6 like 2)
- SCARB2 (scavenger receptor class B member 2)
- MYH13 (myosin heavy chain 13)
- CHCHD4 (coiled-coil-helix-coiled-coil-helix domain containing 4)
- PPP2R5B (protein phosphatase 2 regulatory subunit B'beta)
- PDGFA (platelet derived growth factor subunit A)
- H1-2 (H1.2 linker histone, cluster member)
- FRS2 (fibroblast growth factor receptor substrate 2)
- RHOBTB3 (Rho related BTB domain containing 3)
- REV3L (REV3 like, DNA directed polymerase zeta catalytic subunit)
- COX15 (cytochrome c oxidase assembly factor COX15)
- FBXO31 (F-box protein 31)
- RAD51D (RAD51 paralog D)
- APLP1 (amyloid beta precursor like protein 1)
- IQCE (IQ motif containing E)
- ATAD2B (ATPase family AAA domain containing 2B)
- FAM241B (family with sequence similarity 241 member B)
- PTK6 (protein tyrosine kinase 6)
- ANKH (ANKH inorganic pyrophosphate transport regulator)
- LMX1B (LIM homeobox transcription factor 1 beta)
- RPS26 (ribosomal protein S26)
- WNT10B (Wnt family member 10B)
- SEC61B (SEC61 translocon subunit beta)
- PAFAH2 (platelet activating factor acetylhydrolase 2)
- COMMD3-BMI1 (COMMD3-BMI1 readthrough)
- TRAK1 (trafficking kinesin protein 1)
- PEF1 (penta-EF-hand domain containing 1)
- TMEM94 (transmembrane protein 94)
- KLHL5 (kelch like family member 5)
- POLR2J (RNA polymerase II subunit J)
- S100A14 (S100 calcium binding protein A14)
- ZC4H2 (zinc finger C4H2-type containing)
- NDFIP2 (Nedd4 family interacting protein 2)
- AZIN1 (antizyme inhibitor 1)
- CLK1 (CDC like kinase 1)
- MMP14 (matrix metallopeptidase 14)
- ZNF362 (zinc finger protein 362)
- ABLIM2 (actin binding LIM protein family member 2)
- MAP3K9 (mitogen-activated protein kinase kinase kinase 9)
- DSCAM (DS cell adhesion molecule)
- NBEA (neurobeachin)
- SAMTOR (S-adenosylmethionine sensor upstream of mTORC1)
- SMURF2 (SMAD specific E3 ubiquitin protein ligase 2)
- CDIPT (CDP-diacylglycerol--inositol 3-phosphatidyltransferase)
- SIDT2 (SID1 transmembrane family member 2)
- FGB (fibrinogen beta chain)
- ZNF226 (zinc finger protein 226)
- LMF2 (lipase maturation factor 2)
- RNF139 (ring finger protein 139)
- HS6ST1 (heparan sulfate 6-O-sulfotransferase 1)
- CYP24A1 (cytochrome P450 family 24 subfamily A member 1)
- TIPE1 (TNF alpha induced protein 8 like 1)
- UGT8 (UDP glycosyltransferase 8)
- TPBG (trophoblast glycoprotein)
- APOBEC3B (apolipoprotein B mRNA editing enzyme catalytic subunit 3B)
- MYO7B (myosin VIIB)
- MRPS18C (mitochondrial ribosomal protein S18C)
- USP48 (ubiquitin specific peptidase 48)
- SMO (smoothened, frizzled class receptor)
- WDR59 (WD repeat domain 59)
- CHSY3 (chondroitin sulfate synthase 3)
- SERPINE1 (serpin family E member 1)
- CREBZF (CREB/ATF bZIP transcription factor)
- DERPC (DERPC proline and glycine rich nuclear protein)
- PI4K2A (phosphatidylinositol 4-kinase type 2 alpha)
- ADCY10 (adenylate cyclase 10)
- MEX3C (mex-3 RNA binding family member C)
- ARHGAP23 (Rho GTPase activating protein 23)
- ERC2 (ELKS/RAB6-interacting/CAST family member 2)
- XYLT2 (xylosyltransferase 2)
- FTL (ferritin light chain)
- GNPTG (N-acetylglucosamine-1-phosphate transferase subunit gamma)
- RER1 (retention in endoplasmic reticulum sorting receptor 1)
- XRCC2 (X-ray repair cross complementing 2)
- HEMK2 (HemK methyltransferase 2, ETF1 glutamine and histone H4 lysine)
- BBS9 (Bardet-Biedl syndrome 9)
- RAD9A (RAD9 checkpoint clamp component A)
